Organism: Homo sapiens
Source: Harmonizome dataset Carcinogenome Chemical Perturbation Carcinogenicity Signatures
Set type: small molecule perturbation
Association: gene-small molecule perturbation associations by differential expression of gene following small molecule perturbation
Measurement: gene expression by L1000 assay

Increased expression (21):
HERC6, HLA-DRA, CIAO3, ST3GAL5, PPARG, DCUN1D4, CCNH, LCN2, STK10, EPN2, CGRRF1, RRAGA, ADAT1, CYCS, MCOLN1, PFKL, SIRT3, NCK1, KIF20A, GPER1, ABHD6

Decreased expression (18):
ST6GALNAC2, IARS2, ZDHHC6, STUB1, CNDP2, KDM3A, HEATR1, DNAJA3, RRP12, CHMP4B, TWF2, CASP7, MRPS2, GNAS, RNF167, TEX10, AMIGO2, GDPD5

Set: CRCGN013_HEPG2_24H:C07
paracetamol 41.2 um perturbation at 24 h in HEPG2 (Carcinogenome)
